LJP006 HME1 24H-PD-0325901-0.12
Homo sapiens, Enrichr library LINCS L1000 Chem Pert

Set type: genes differentially expressed after treatment with a drug or compound
Resource: https://clue.io/

Up-regulated or higher (166):
ABHD4, ACKR3, ACTA2, ACTG2, ADCY9, ALDH2, ALDH3A2, ANXA4, AOPEP, ATF3, ATP1B1, BLVRB, BST2, BTG1, C1R, C1S, CCDC92, CD24, CD46, CDH3, CDKN1A, CDKN1C, CFB, CLU, COL1A1,
COL1A2, COL3A1, CREG1, CRIP1, CRYAB, CTBP2, CYP1B1, DCN, DDR1, DES, DKK3, DLK1, DNAJB2, DPYSL3, DRAM1, DSTN, DUSP1, EFEMP1, EFEMP2, EFNA1, EPHX1, ERBB2, FADS2, FDXR, FGFR2,
FILIP1L, FNDC3B, FOLR1, FTH1, GADD45B, GM2A, GPM6A, GRN, GSN, HBB, HLA-B, HLA-F, HLA-G, HMGN3, HMOX1, HSPA2, HSPB1, HSPB8, HSPG2, ID3, IFI27, IFI6, IGFBP3, IL32, ISG15,
ITGAV, JAG1, KAZN, LAMP2, LGALS3, LGALS3BP, LITAF, LMOD1, LOX, LOXL1, LTF, MATN2, MEIS1, MEIS2, MID1, MVP, MX1, MXI1, MYL9, NDRG1, NEFH, NEFL, NEU1, NFKBIA, NUPR1,
OLFML2A, OPTN, ORAI3, OSR2, OXTR, P3H2, P4HA2, PALLD, PAPSS2, PBXIP1, PCP4, PDCD4, PDGFC, PDGFD, PEG10, PKIG, PLCB4, PLK2, PLOD2, PLXNB2, PRUNE2, PSAP, PYCARD, QPRT, RARRES1,
RBP1, RHOB, RND3, RRAD, SCARB1, SDC2, SGCE, SH3BGRL, SIDT2, SIK1, SLPI, SORBS2, SSBP2, ST6GALNAC2, STAT1, STAT3, SULT1A1, TACSTD2, TAGLN, TCEAL2, TGFB1I1, TGFBI, TNFAIP2, TNFSF10, TNNC1,
TNS1, TPD52L1, TPM1, TPM2, TPP1, TRIM16, TRIM22, TSC22D3, TUBA1A, UBA7, UCP2, VAT1, VLDLR, WIPI1, ZMAT3, ZMIZ1

Down-regulated or lower (97):
CCND1, RAD51AP1, LPXN, GDF15, SRPK1, YWHAE, TM4SF1, NRGN, TIMELESS, TRIB2, EMP1, TGFBR2, P2RY14, QDPR, NT5E, ITGB5, TNC, SPRY2, PRSS3, DKK1, PHLDA2, EREG, EGR1, TACC3, MMD,
MLH1, MCM6, PMAIP1, POLR3K, DUSP2, SH2B3, PI3, NET1, GAL, DCK, RAC2, DUSP4, TFAP2B, ODC1, TMEM97, HMGA2, PAICS, HMGA1, F2RL1, SLC43A3, EMG1, PLAU, PRSS2, NAV3, EGR2,
RRM2, STK39, MALL, TFF1, MAP4K4, NSD2, SLCO4A1, MMP3, CDK1, RPA3, SMAGP, AREG, MCM4, DUSP6, FEN1, STC1, MAD2L1, TNFAIP6, IL13RA2, STX1A, SPRY4, DHRS2, EPCAM, TRBC1, ETV1,
NUP88, PLK1, CDC25A, IFRD2, MMP1, FOSL1, EGR3, PHLDA1, CSE1L, ZWINT, ANPEP, EIF4EBP1, UAP1, STEAP1, MCM3, ETV5, LMNB1, ANP32A, SLC6A14, SLC20A1, PTGS2, PNP
